# BRD-K10995081_-666_MCF7_6.0_h_10.0_um

Organism: Homo sapiens
Source: Harmonizome dataset LINCS L1000 CMAP Signatures of Differentially Expressed Genes for Small Molecules
Set type: small molecule perturbation
Association: gene-small molecule associations by differential expression of gene following small molecule perturbation
Measurement: gene expression by L1000 assay

Increased expression (23):
- 1060P11.3
- BHLHE41 (basic helix-loop-helix family member e41)
- CD24 (CD24 molecule)
- CD55 (CD55 molecule (Cromer blood group))
- CKM (creatine kinase, M-type)
- CLC (Charcot-Leyden crystal galectin)
- CLIC4 (CLIC family member 4)
- CSRP3 (cysteine and glycine rich protein 3)
- HSPA1A (heat shock protein family A (Hsp70) member 1A)
- INSIG1 (insulin induced gene 1)
- KLHL41 (kelch like family member 41)
- LDLR (low density lipoprotein receptor)
- MDFIC (MyoD family inhibitor domain containing)
- MYH2 (myosin heavy chain 2)
- MYOF (myoferlin)
- MYOT (myotilin)
- NEB (nebulin)
- NRCAM (neuronal cell adhesion molecule)
- PIP5K1B (phosphatidylinositol-4-phosphate 5-kinase type 1 beta)
- SCGB2A1 (secretoglobin family 2A member 1)
- SCGB2A2 (secretoglobin family 2A member 2)
- SPON1 (spondin 1)
- TNNT1 (troponin T1, slow skeletal type)

Decreased expression (5):
DEFB1 MKNK1 GPNMB LRRFIP1 RBM3
